Gene set: Primary open angle glaucoma C0339573 human GSE4316 sample 284
Species: Homo sapiens
Database: Enrichr library Disease Perturbations from GEO
Study: GSE4316
Set type: genes differentially expressed in disease samples or models against controls
Resource: http://www.ncbi.nlm.nih.gov/geo/

Up-regulated or higher (373):
A2M, ABLIM1, ADA2, ADIRF, ADM, AK3, ALCAM, ALDH1A1, ALDH7A1, AMD1, ANGPTL7, ANKRD40, ANP32B, APOD, ARFGAP3, ARHGEF3, ARL5A, ARRDC3, AS3MT, ATF4, ATXN7L3B, BDH2, BEX2, BLCAP, BMI1,
BOC, BTAF1, C11orf96, C12orf57, C1orf198, C1orf54, C5AR1, CACHD1, CADPS2, CASC3, CCDC3, CCL14, CCN1, CCND2, CD163, CD24, CD302, CD74, CD83, CDC42EP4, CDKN1B, CEBPB, CEBPD, CEMIP2, CHI3L2,
CHST15, CHSY1, CIRBP, CLDND1, CLK1, CNBP, CNRIP1, CNTN1, COCH, COL8A1, COL8A2, COX5B, COX7A2L, COX8A, CP, CPE, CRABP1, CRISPLD2, CRYAB, CSGALNACT2, CSRP2, CTTNBP2, CXCL16, CXCR4, CYP1B1,
CYYR1, DACT1, DDIT4, DDX39B, DDX5, DHCR24, DPYSL2, DUSP1, DUSP5, EAF1, ECRG4, EEF1B2, EEF1D, EIF3H, EMX2, EPB41L2, EPB41L4A-AS1, EPDR1, EPM2AIP1, ERRFI1, EXOSC9, F13A1, F3, FABP5, FAM107A,
FAM13B, FAU, FBXL5, FCER1G, FCGBP, FCGR1CP, FCGR2A, FGD5-AS1, FGF13, FKBP5, FMOD, FMR1, FOXC1, FOXO3, FTO, GADD45A, GADD45B, GARRE1, GEM, GLCE, GLRX, GOLPH3L, GPC4, GPM6B, GPRASP2,
GTF2IP1, H3-3B, HEY1, HILPDA, HLA-DPA1, HLA-DRA, HLA-DRB1, HLA-DRB5, HMGB1, HMGB2, HMGN3, HNRNPA1L2, HNRNPUL2-BSCL2, HSD11B1, ID3, ID4, IER2, IER3, IFIT5, IFNGR2, IMPA1, INHBC, IP6K3, IRS2, JAG1,
KANSL1, KCTD10, KCTD12, KHDC4, KIAA1143, KLF10, KLF9, KLHL15, KMT2E, LATS2, LBR, LEMD3, LEPROT, LHFPL2, LHFPL6, LINC00294, LINC00623, LINC00968, LIX1L, LOC100129550, LOC100505497, LOC100505937, LOC100506828, LOC100506941, LOC100509558,
LOC158960, LOC93622, LPCAT1, LRRK2, LRRN1, LSM14A, LY75, LYRM9, LYZ, MAFB, MAFK, MDC1, MEF2C, MEIS3P1, MIR1244-3, MMGT1, MMP3, MRC1, MRFAP1L1, MRPL49, MRPS27, MS4A6A, MSMO1, MT-CO1, MT1F,
MXI1, MXRA5, MYOC, NACA, NEIL2, NELL2, NET1, NFIA, NOG, NPNT, OLFML3, OPHN1, OTUD1, OVOS2P, OXSR1, P2RY14, PAN3, PCP4, PDGFD, PDPN, PDZD8, PENK, PER2, PFDN5, PHF1,
PIK3R1, PIM3, PIP4K2C, PITX2, PLA2G2A, PLEKHH1, PLPP3, PM20D2, PNMA1, PNRC1, PPIG, PPP1R12A, PPP1R15B, PRELP, PROS1, PRRG1, PTGDS, PTMA, PTMAP5, PTN, RAD51L3-RFFL, RBM3, RCAN2, RERG, RGL1,
RGS1, RGS2, RHOB, RIN2, RNASE1, RNF11, RNF182, ROMO1, RPL11, RPL13AP6, RPL14, RPL19, RPL3, RPL36AL, RPL8, RPS4XP6, RPS4Y1, RPS9, RSL24D1, RSPO2, RSPO4, RWDD4, S100A8, SAA2, SACM1L,
SAMD8, SAT1, SBDS, SEC11A, SEC62, SELENOK, SEMA3E, SERPINA3, SERPINF1, SERPING1, SERPINI1, SERTAD2, SETBP1, SGK1, SHC4, SHOC2, SHOX, SLC16A10, SLC19A2, SLC1A3, SLC26A4, SLC2A14, SLC2A3, SLC4A11, SLC71A2,
SLMAP, SLTM, SMAD9, SMOC2, SNHG12, SNHG19, SNHG32, SNHG6, SOCS3, SOD1, SORBS1, SPARCL1, SPIN1, SPP1, SPRY1, SPRY2, SRSF2, SRSF3, ST13, STARD7, STK24, STK3, SUCLA2, SUCO, SUSD6,
SYNM, TAC1, TCEAL2, TCEAL4, TCF12, TCIM, TGFBR3, THBD, TIFA, TIMM10B, TIMP3, TJP1, TM2D3, TMBIM4, TMEM128, TMEM132C, TMEM178A, TMX4, TOB1, TOMM20, TOMM7, TP53INP2, TRAPPC6B, TRIT1, TRMT112,
TSPAN13, TSPAN6, TSPYL2, TSR2, TXNIP, TYROBP, TYRP1, UBE4A, UBQLN2, UBTD2, UNC50, VBP1, VCAM1, VOPP1, VSIG4, WBP1L, WHAMM, YTHDF1, ZFAS1, ZNF322, ZNF423, ZNF703, ZNG1F

Down-regulated or lower (226):
LXN CKAP4 COL3A1 IGFBP6 RPL38 LTBP2 UBL5 FHL2 CD81 RTL8C TUBB6 CD63 PTX3 RPS23 TMSB10 EHD2 CTHRC1 COL1A1 HTRA1 NOP10 FBLN1 VKORC1 GLIPR1 ATP5F1E CTSA
HIF1A SLC12A8 FN1 EEF1A1P9 COL5A1 OS9 MBOAT2 TPT1 TUBA1C HSPB1 CD151 COL1A2 COL5A2 LOC728825 TALDO1 TAX1BP3 PPDPF ANKRD13A COL6A3 TMEM263 CAPN2 TMEM200A LASP1 TUBA1A S100A16
UCHL1 RPL37A C12orf75 MFSD1 RTN4 FTH1P5 IGFBP4 LY96 HLA-A TIMP2 LOC654342 PRNP THY1 CCDC80 MAGED1 GAPDH CDK2AP1 RPS20 TIMP1 RGS4 VAT1 H2BC12 SCG5 MLLT11 DCBLD2
MT-ND3 IL33 HAPLN1 P4HB AP2M1 UQCRQ PRSS12 SPARC GPRC5A PLOD2 ACTG1 RPL9 PDIA6 CALR LGALS1 SUMF2 FKBP11 HADHB SPOCK1 TMSB4X NXN NID2 RPL39 MRPS24 WSB2
PABPC1 AKR1B10 LOX RPL24 TMEM258 PLS3 AKR1B1 CTNNAL1 LACC1 SPON2 PTTG1IP LOC100508591 PLAT PAPSS2 TFPI2 SH3BGRL3 PERP RPS11 EFEMP1 EEF2 ACO1 PABPC3 SSR4 ITGB5 ASPN
RPL12 PKM CDKN2B CXCL6 HSP90AA1 RPS7 RPSA GBE1 RPL41 PPIA DYNLL1 LOC100288985 ALDOA PGAM1 TXN NBL1 IGFBP7 ARPC2 TXNRD1 BEX3 PAMR1 RPL17 CFL1 NARS1 GALNT1
ANXA1 FLRT2 ARL6IP5 LOC100507328 CYB5R3 SERPINE2 CAV1 S100A11 TGFBI MTCH1 RPLP0 EPAS1 FTL PLTP GARS1 CCND1 ANXA2P2 THBS2 HNRNPA1P10 MME ACTB COL6A2 MMP2 EFEMP2 GJA1
SMURF2 RND3 ANXA5 EDIL3 TFRC CAP1 MT2A GNG11 BTN3A2 BASP1 NQO1 LOC100129361 YWHAQ MOSPD1 FTH1 SMIM30 NUCB2 PSAP LGALS3BP RPS27L AKR1C3 PTGIS HSPB6 RPN2 SULF1
CTSK ATP5F1B CHI3L1 MEST DAD1 RPL32 TNS3 AP3S1 C14orf119 SEC31A BGN GPX8 PRDX4 MYL9 CDIPT TBCA COL4A2 GPNMB ANXA2 ABCC1 MT-CO2 RPL27 RPS18 TRAM1 UQCRFS1
GASK1B
